SRPK1
Homo sapiens, Harmonizome dataset LINCS L1000 CMAP CRISPR Knockout Consensus Signatures

SRSF protein kinase 1. This gene encodes a serine/arginine protein kinase specific for the SR (serine/arginine-rich domain) family of splicing factors. The protein localizes to the nucleus and the cytoplasm. It is thought to play a role in regulation of both constitutive and alternative splicing by regulating intracellular localization of splicing factors. Alternative splicing of this gene results in multiple transcript variants. Additional alternatively spliced transcript variants have been described for this gene, but their full length nature have not been determined.[provided by RefSeq, Jul 2010] (NCBI Entrez Gene Database, 6732)

Link: https://ncbi.nlm.nih.gov/gene/6732
Set type: gene perturbation
Association: gene-gene associations by differential expression of gene A following perturbation of gene B
Measurement: gene expression by L1000 assay

Increased expression (249):
XIC, AREG, HSPA1A, CXCL14, PODXL, NPTX2, PUDP, PLIN2, TPPP3, ADD3, SCGB1D2, RGCC, OXA1L, TFPI2, ARID4A, POSTN, THBS2, RGS4, ASS1, EGR3, ISG20, SCGB2A2, SMC1A, DCLK1, PLAAT3,
ZNF395, STC1, TFF3, CA12, TUBB6, TPBG, TENT5A, GAL, CXCL2, PLAT, DKK1, CLEC2B, ADAMTS1, SCAND1, CLDN10, HSPA2, ADM, CDH1, GPRC5A, ADGRE5, HOXB6, PBX3, SPATS2L, NNMT, NT5E,
P2RX5, PITX3, SEC14L1, CA2, PLPP2, EPCAM, INSR, H2BC5, LPAR1, DDX10, SWAP70, RASGRP3, MXRA5, IGFBP6, GSTZ1, BIK, CTSV, ELF5, CXCL8, ACTA2, SERPINI1, LMO2, RFTN1, HSPH1, CST6,
KLF4, C3, PMAIP1, FGG, STS, COL3A1, TFPI, DDAH1, HOXB7, FKBP5, PAPSS2, SLC2A3, FZD10, EGLN3, RET, DYNLRB1, ANO1, MKNK2, FA2H, ALCAM, RGS5, TMEM87A, BBOX1, GULP1, RAPGEF5,
NELL2, SLC35A2, LRIG1, GSPT2, MAGEA3, TAC1, SLC2A10, KCNJ15, CYB5R2, COL6A3, EDN3, COL15A1, CH25H, GPER1, LXN, EPS8, LTF, GSTP1, PAMR1, DEPTOR, CPNE1, UGDH, ETS2, STX3, STK26,
STOM, DCN, PDGFD, IL20RA, PSMA7, GNAS, APOL1, RPN2, LRRC17, ZFP36, SERPINB5, CPM, IGF2BP3, ARPC1B, H1-2, C2CD2, INHBA, GPR37, ISLR, EGR1, GAREM1, SEMA3A, OXTR, CLDN8, SLC2A5,
ABCC4, MAN1A1, ENTPD3, ARHGDIB, FXR1, ADGRL2, LGALS4, CDC42EP3, SPRY1, NEFM, DLK1, PRTN3, TSPAN8, EIF2S2, SASH1, ENPEP, RTCA, FLT1, CEBPB, TJP2, PELI1, CX3CR1, OLFML3, RIMBP2, ECPAS,
TUBB2B, MGLL, TMEM176A, SCGB2A1, CRELD2, CLIC5, OSBPL3, EMX2, ERLIN2, PRRG1, ACAT1, HSD17B2, MALL, F13A1, DTX4, PNPLA4, DNAJA1, MPHOSPH6, RPL36AL, DIAPH2, TCTA, IL15RA, TNFRSF21, TIMP1, CYP1B1,
MFAP3L, MYO1B, CISH, AMMECR1, RRAD, S100A8, PSCA, MAP9, COCH, TFF1, RAPGEF2, ERGIC3, MAFG, TBC1D1, TMT1A, PLPPR4, WARS1, MMD, CSRP2, CXCR4, HTATIP2, RNASE1, CEL, IGF2BP2, CTPS2,
GPNMB, HMOX1, FAR2, HEY1, RBPJ, GLUL, GBP2, NID1, SMAD2, MAFB, HSPA6, ALDH1A2, LIF, COL6A2, DNM1L, EGR2, SAT1, ACOT9, PAK1, DNMBP, TMEM176B, ADAMTS5, WWC1, PABPC4

Decreased expression (250):
RPS4Y1, EIF1AY, KDM5D, CNPY3, LCN2, FLNA, HLA-DQA1, CLU, ZBTB20, CST3, PER3, CYCS, ELN, IFI6, LYZ, CCNB1, CHRDL1, INSM1, G3BP1, NR1D2, BAG3, LTBP2, PDLIM7, GZMK, DHRS2,
CHIT1, SRC, TGFB1, PAX6, ABCF1, CD48, FHL1, PRRC2A, RNF130, RXRA, TMEM14B, DDX3Y, EHMT2, HMG20B, LSM2, MSRA, PTCH1, FCN1, SLC26A2, MYBL1, ELP1, EPHX1, SERPINB8, KLHDC3, SUPV3L1,
TPM4, GSAP, CYP27A1, H2AZ2, EXT1, BLTP2, TMEM14A, CD3D, CAPG, IFRD2, PRP4K, TARBP1, SLC27A3, LEPR, DVL3, CD2, TRIP6, PRUNE2, ADAMDEC1, GUSBP3, NOVA1, RAI14, HLA-F, DGAT1, MAMLD1,
S100A2, IFI44L, NKX3-1, CRYAB, GLS, TRIB3, TNC, GSTA1, LGALS2, NEDD9, MARCHF8, GZMA, STK10, AKR7A2, SELL, KRT16, MSL2, MAPK1IP1L, LOC730101, ZFP36L1, ENO2, PPP1R14B, PBK, UAP1, MCOLN1,
MRS2, BEX3, TMEM106C, MDC1, TLN1, DLX2, HMGN4, HACD2, S100B, FERMT2, DBN1, ZCCHC14, ATP6V0E2, NEUROD1, GET3, RNF5, MTMR11, SMTN, CNN3, FPGS, COL11A1, DNASE2, STX10, DEK, ZNF184,
ZNF512B, COG2, PAXIP1, PCP4, GCAT, JMJD1C, DCUN1D4, LGALS1, ACTN1, NRIP1, CDKN2C, EPHB4, PPP1R3C, ARFGAP3, POGK, GRIA2, QKI, CEP57, SPTAN1, ZNF652, DGCR8, EPAS1, ADRA2A, CTSW, HDGFL3,
FCER1A, PRR4, PPP3CB, NREP, CYBB, SVIL, CCNA2, CARHSP1, BTN2A2, CLCA1, ALDH4A1, PNMA2, DXO, PMM2, STK38, MICALL1, GPM6A, HOOK2, SLC37A4, SLC16A1, OAZ1, SLC23A2, LCP1, SRSF1, POLR2D,
USP9Y, UBE2S, VEGFA, SUSD4, NPTXR, PDLIM2, RAD21, PSRC1, TOPORS, PPP1R11, RING1, NQO2, SLC25A1, PBXIP1, KLRB1, AKAP8L, SORBS3, BAD, CRYL1, BUB3, AKAP7, GCDH, MLF2, CD247, NT5DC2,
HNRNPL, CRISP3, AKR1B10, SLC2A4RG, CCR7, COQ2, EPHA3, RNF167, VKORC1, RXRB, NR0B1, ERF, DHX16, CD8A, DNAJC9, APH1A, DMXL1, PTPRK, CROCCP2, POMGNT1, PDE4DIP, ACTL6A, HS3ST1, MAD2L1, TLE2,
TMEM267, USP18, F2R, MGAT4B, VPS72, LTB, HLA-B, IL1RN, UBE2M, SEC23A, IQGAP2, DUSP3, ID4, PIN1, S100A12, CALR, BST2, CEP70, NOTCH2NLA, TRAF4, CRNKL1, SLC4A2, SORT1, ITK, BCL7C
